Erlotinib
Homo sapiens, Enrichr library Proteomics Drug Atlas 2023

Set type: proteins whose abundance changes after treatment with a compound
Resource: https://www.nature.com/articles/s41587-022-01539-0

Up-regulated or higher (144):
- ABCC3 (ATP binding cassette subfamily C member 3)
- ACSS2 (acyl-CoA synthetase short chain family member 2)
- ALDH2 (aldehyde dehydrogenase 2 family member)
- ARHGEF2 (Rho/Rac guanine nucleotide exchange factor 2)
- ASNS (asparagine synthetase (glutamine-hydrolyzing))
- ATE1 (arginyltransferase 1)
- ATP6V1F (ATPase H+ transporting V1 subunit F)
- BTF3L4 (basic transcription factor 3 like 4)
- CALB2 (calbindin 2)
- CALCOCO2 (calcium binding and coiled-coil domain 2)
- CCN2 (cellular communication network factor 2)
- CD22 (CD22 molecule)
- CDV3 (CDV3 homolog)
- CEBPB (CCAAT enhancer binding protein beta)
- CLGN (calmegin)
- COL13A1 (collagen type XIII alpha 1 chain)
- CTHRC1 (collagen triple helix repeat containing 1)
- CUTA (cutA divalent cation tolerance homolog)
- DAP (death associated protein)
- DEPTOR (DEP domain containing MTOR interacting protein)
- DHRS2 (dehydrogenase/reductase 2)
- DNAJC9 (DnaJ heat shock protein family (Hsp40) member C9)
- DUSP4 (dual specificity phosphatase 4)
- ERLIN2 (ER lipid raft associated 2)
- ESRP1 (epithelial splicing regulatory protein 1)
- FAM241A (family with sequence similarity 241 member A)
- FHL2 (four and a half LIM domains 2)
- FLNB (filamin B)
- FLYWCH1 (FLYWCH-type zinc finger 1)
- GDF15 (growth differentiation factor 15)
- GK5 (glycerol kinase 5)
- GPRC5A (G protein-coupled receptor class C group 5 member A)
- GPT2 (glutamic--pyruvic transaminase 2)
- GTPBP2 (GTP binding protein 2)
- H1-4 (H1.4 linker histone, cluster member)
- H1-5 (H1.5 linker histone, cluster member)
- HMGB2 (high mobility group box 2)
- IBTK (inhibitor of Bruton tyrosine kinase)
- IFRD1 (interferon related developmental regulator 1)
- IFT52 (intraflagellar transport 52)
- IGF2BP2 (insulin like growth factor 2 mRNA binding protein 2)
- IGFBP6 (insulin like growth factor binding protein 6)
- IRF7 (interferon regulatory factor 7)
- ISL2 (ISL LIM homeobox 2)
- JDP2 (Jun dimerization protein 2)
- KCNN4 (potassium calcium-activated channel subfamily N member 4)
- KDM4A (lysine demethylase 4A)
- KIAA1191 (KIAA1191)
- KIF21B (kinesin family member 21B)
- KMT5A (lysine methyltransferase 5A)
- LAMA5 (laminin subunit alpha 5)
- LAMB3 (laminin subunit beta 3)
- LAMC2 (laminin subunit gamma 2)
- LRATD2 (LRAT domain containing 2)
- MAP1B (microtubule associated protein 1B)
- MAP3K1 (mitogen-activated protein kinase kinase kinase 1)
- MAPDA (N6-Methyl-AMP deaminase)
- MAPKAPK3 (MAPK activated protein kinase 3)
- MCM9 (minichromosome maintenance 9 homologous recombination repair factor)
- MEGF8 (multiple EGF like domains 8)
- MICAL2 (microtubule associated monooxygenase, calponin and LIM domain containing 2)
- MKNK2 (MAPK interacting serine/threonine kinase 2)
- MRPL54 (mitochondrial ribosomal protein L54)
- MYL12B (myosin light chain 12B)
- NDUFAB1 (NADH:ubiquinone oxidoreductase subunit AB1)
- NIBAN1 (niban apoptosis regulator 1)
- NIT1 (nitrilase 1)
- NRIP1 (nuclear receptor interacting protein 1)
- NRP1 (neuropilin 1)
- NT5E (5'-nucleotidase ecto)
- NUCKS1 (nuclear casein kinase and cyclin dependent kinase substrate 1)
- PCDH1 (protocadherin 1)
- PCK2 (phosphoenolpyruvate carboxykinase 2, mitochondrial)
- PDCD4 (programmed cell death 4)
- PDE2A (phosphodiesterase 2A)
- PHGDH (phosphoglycerate dehydrogenase)
- PHYKPL (5-phosphohydroxy-L-lysine phospho-lyase)
- PLAU (plasminogen activator, urokinase)
- PLAUR (plasminogen activator, urokinase receptor)
- PLEC (plectin)
- PLIN2 (perilipin 2)
- PRR3 (proline rich 3)
- PSAT1 (phosphoserine aminotransferase 1)
- PSPH (phosphoserine phosphatase)
- PVR (PVR cell adhesion molecule)
- PYGB (glycogen phosphorylase B)
- PYGM (glycogen phosphorylase, muscle associated)
- R3HDM4 (R3H domain containing 4)
- RBCK1 (RANBP2-type and C3HC4-type zinc finger containing 1)
- RHOF (ras homolog family member F, filopodia associated)
- RIOK3 (RIO kinase 3)
- ROBO3 (roundabout guidance receptor 3)
- RPL15 (ribosomal protein L15)
- RPL37 (ribosomal protein L37)
- S100A14 (S100 calcium binding protein A14)
- SENP5 (SUMO specific peptidase 5)
- SERPINE1 (serpin family E member 1)
- SESN2 (sestrin 2)
- SGMS1 (sphingomyelin synthase 1)
- SGPL1 (sphingosine-1-phosphate lyase 1)
- SH3KBP1 (SH3 domain containing kinase binding protein 1)
- SHC4 (SHC adaptor protein 4)
- SLC1A4 (solute carrier family 1 member 4)
- SLC38A1 (solute carrier family 38 member 1)
- SLC3A2 (solute carrier family 3 member 2)
- SLC43A2 (solute carrier family 43 member 2)
- SLC6A9 (solute carrier family 6 member 9)
- SLC7A1 (solute carrier family 7 member 1)
- SLC7A11 (solute carrier family 7 member 11)
- SLC7A5 (solute carrier family 7 member 5)
- SLFN5 (schlafen family member 5)
- SNTB1 (syntrophin beta 1)
- SPCS1 (signal peptidase complex subunit 1)
- SPPL2A (signal peptide peptidase like 2A)
- SSB (small RNA binding exonuclease protection factor La)
- STC2 (stanniocalcin 2)
- STOML2 (stomatin like 2)
- SYNE3 (spectrin repeat containing nuclear envelope family member 3)
- SYTL1 (synaptotagmin like 1)
- TACC2 (transforming acidic coiled-coil containing protein 2)
- TAPT1 (transmembrane anterior posterior transformation 1)
- TCEA1 (transcription elongation factor A1)
- TCEA3 (transcription elongation factor A3)
- THSD4 (thrombospondin type 1 domain containing 4)
- TMBIM6 (transmembrane BAX inhibitor motif containing 6)
- TNFRSF6B (TNF receptor superfamily member 6b)
- TNS4 (tensin 4)
- TOX2 (TOX high mobility group box family member 2)
- TRIB3 (tribbles pseudokinase 3)
- TRIM16 (tripartite motif containing 16)
- TRIM2 (tripartite motif containing 2)
- TRIM7 (tripartite motif containing 7)
- TSPAN3 (tetraspanin 3)
- TWF2 (twinfilin actin binding protein 2)
- TXNRD1 (thioredoxin reductase 1)
- UCK1 (uridine-cytidine kinase 1)
- ULBP1 (UL16 binding protein 1)
- UPP1 (uridine phosphorylase 1)
- VGF (VGF nerve growth factor inducible)
- WHR1 (winged helix repair factor 1)
- ZC3H6 (zinc finger CCCH-type containing 6)
- ZFP62 (ZFP62 zinc finger protein)
- ZNF337 (zinc finger protein 337)
- ZNF354B (zinc finger protein 354B)

Down-regulated or lower (147):
ACD, ALK, AMMECR1L, ANKRD10, ANKRD22, ARHGEF19, ARHGEF26, ASPM, AXIN2, BDNF, BTG3, BUB1, CALU, CCAR2, CCDC170, CCDC85B, CCDC85C, CCNB1, CD320, CDC6, CDK14, CDK6, CDKN1C, CEMIP, CENPM,
CEP55, CLASP1, CNTLN, CRABP2, CUEDC2, CYP4V2, DEAF1, DENND3, DEPDC7, DNA2, DUSP14, EGFL7, EID2, EMP3, ENC1, ENO1, EPHX4, ERICH5, ETV3, FAM111B, FAM20C, FAR1, FDFT1, FKBP7, GALNT11,
GCH1, GMNN, GNB5, GRAMD4, HAPLN3, HIF1A, HMGCR, HMGCS1, HOXA7, HSD11B2, IDI1, IP6K2, ITGB1BP1, KITLG, KLHDC3, KLHL21, KLHL23, KMT2B, KPNA2, LANCL3, LDAH, LYSMD2, MAGEA12, MCOLN2, METRN,
METTL26, METTL6, MEX3A, MIGA2, MTMR4, NES, NPHP1, NUDT8, OTC, PAIP2, PCLAF, PCLO, PCSK5, PEX7, PLK1, PRAME, PRELID1, PRKX, PRMT8, PSRC1, PTPN14, PTTG1, PWWP3B, RAD23A, RAD54B,
RAP1B, RAPGEF5, RASSF7, REEP1, RFWD3, RHOBTB3, RMND5B, RNF115, SAXO6, SCARA3, SCD, SEC14L1, SKA3, SMIM12, SQLE, SREBF2, ST3GAL6, SYTL3, TACC3, TC2N, TCTN3, TGFBR3, TMC6, TMEM208, TMEM231,
TOB1, TP73, TRIB1, TSR2, TTN, TYMS, TYRO3, UBE2S, UBE2T, UHMK1, UNC80, UPRT, UQCRH, USP53, VWA1, WSB1, ZMYND19, ZNF124, ZNF483, ZNF711, ZNRF1, ZRANB1
